# EFNA4

Organism: Homo sapiens
Source: CM4AI KOLF21J CRISPRi Gene Perturbation Atlas, Harmonizome

Up-regulated genes (226):
ACE, ACOT1, ACOT11, ACOT12, ADGB, ADTRP, AFAP1, AJM1, ANGPTL3, ANKRD18B, AQP8, ARL13A, ARL13B, ASB12, ASB5, ATOH8, ATP1A4, ATP6V0A2, B4GALNT4, BCAS1, BCLAF3, BMX, BTBD16, BTN1A1, C10orf67,
C11orf16, C13orf46, CALHM1, CAPN14, CATSPER3, CBY2, CCDC107, CCDC78, CCDC83, CD22, CD5, CFAP141, CGB1, CHD5, CHRND, CIDEA, CIROZ, CMPK2, CNTF, COL19A1, COPS7A, COQ6, CRBN, CREB1, CRX,
CTAGE9, CTRC, CXCL14, CXCL2, CXCL3, CYP26B1, CYP2D6, DES, DIPK1C, DIS3L, DLL4, DNPH1, DSG3, DUOX2, DUSP6, EGFR, ELANE, ELAVL2, EPHB3, ERGIC2, ESD, EVPLL, FABP12, FEZ2, FGD2,
FGF17, FIBIN, FILIP1, FNDC3A, FOSB, FSHR, FZD8, GAD2, GATA1, GCNA, GDF7, GH2, GIPC3, GLT8D2, GOLGA6D, GPR85, GRAPL, GRB7, GSTT2, GUCY2F, GYS2, HBB, HES5, HORMAD1, HPX,
HSPB9, HTR1B, HTR4, IPCEF1, IRF2BP2, KLK12, KLK7, KRT17, KY, LBX2, LCN15, LHX6, LOX, LOXL4, LPO, LTK, MAF1, MAG, MAS1, MBD3L1, MCEMP1, MESD, MGAT4D, MMP13, MOBP,
MOS, MPEG1, MT1A, MUC6, MUC7, MYBPC1, MYOCOS, NEUROD2, NFILZ, NOL11, NR1H4, NUCB1, OR2A1, OR56B2, OSR1, OSTN, OTOA, P3H2, PABPC5, PALM, PCDHGC4, PDYN, PEAK3, PI15, PIWIL2,
PKD2L1, PLOD3, PMM2, PNMA8A, PRB4, PROZ, PRSS21, PTP4A1, RAB7B, RAD50, RASGRP2, RETNLB, RHOXF2, RIPK3, RIPOR2, RIPPLY2, RNASE6, RNF113B, RPS3A, S100A5, SBSN, SCEL, SERPINB5, SETSIP, SFTPD,
SGIP1, SIGLEC7, SKOR2, SLC25A51, SLC26A1, SLC46A1, SLC6A17, SNRPD1, SNRPN, SOSTDC1, SP3, SPDYE9, SPEGNB, SPHK1, SPIN3, SPINK2, SPMIP11, SPOP, SQOR, SSTR5, STK11, STK32A, TAS2R10, TAS2R39, TBP,
TBX18, TECRL, TEFM, TENT4B, TENT5C, THUMPD3, TMEM65, TMPRSS3, TRIB3, TRIM55, TSSK4, TTLL12, TUBB1, TXNRD3, UGT1A3, UPK3BL2, UROC1, USP50, VWA7, WNT16, WNT3A, XK, ZBED6, ZC3H12D, ZNF628,
ZNF835
